Perturbed factor: MYBL2 (DataSet_03_176)
Organism: Homo sapiens
Source: KnockTF
Method: differential expression after knockdown or knockout of a transcription factor or cofactor; direction is not given

Most changed genes, in the source's order (500):
RSPH1 FGF13 NELL2 AGR3 ASCL1 CYP1A1 TFF3 SCUBE2 IFI6 NAP1L2 KLHL13 CFAP263 SYBU ANKRD36B C8orf48 NFKBIZ ELOVL4 S100A2 XIRP1 YPEL3 MAP3K12 LOC728392 CRISPLD1 SLC39A7 KLK11
RAI14 C6orf141 FKBP10 ARRDC3 TAF1D KRT6A BST2 STT3A LRP8 EMILIN3 IGF1R GLCE ELAPOR1 NDRG4 P2RY6 CLIC3 PIGW CD14 CALB2 HOXA1 PKD2 DORIP1 TMEM45A BLNK STRADB
FHL1 TRIB2 METTL2B IGFBP6 GFPT1 CLSTN2 CALCR CMPK2 LIAT1 HPDL C14orf132 SULF1 WNT2B ORC1 TRIM16 MYBL2 PCDHB2 KRT23 FOXA1 FAIM MLLT11 AMOTL2 ADAMTS1 PCP4 SRSF6
P2RY4 STARD4 EIF5A2 OSTM1 MBOAT1 DNAJC17 AMPD2 WIPI1 TRMT6 NUBPL GPNMB CHRM4 MANEAL FANK1 TAAR8 RRAGD HAPLN1 PRSS16 TUBB2A BCL6 PLEKHH1 ANKRD33B SASH1 ENC1 IGDCC4
DSCR8 MIR302B GPR137C ENPP5 ZG16B SYNGR3 NR1D2 DHCR24 LAMP1 POLR3F TMEM87B GNPDA2 PRKAR2B MME RRS1 TXNDC16 ERBB2 FLVCR1 SCARNA15 HDX MACC1 VSIG10L P3H4 CENPE CYB5D1
PPID RASL10A TSEN2 PSKH1 KBTBD7 OR51I2 PORCN CD55 MORN2 LHX1 FRAT1 KIF20A TMEM231 FLJ12825 PIERCE1 ABCB10 G3BP2 IRX4 FHIP1B TFF1 ANKRD34A ADAM2 LYPD6B ARHGEF6 CCL26
HMCN1 SLC7A11 BAX MUC16 SH3BGRL KRT2 TLCD3A TPD52L2 DPCD FLNA GHRH LRG1 MICAL1 IQCE CXCR4 TRPS1 TMC1 COL3A1 MYL2 AGR2 ELF5 SLC44A3 BIK MXD3 CYP4Z2P
FOXD1 P2RX5 CDC25C COXFA4L3 RAB8B PCSK2 SLC20A2 BCAS1 MARCKS GJB1 CYP4F11 BACE2 LHX2 KRTAP10-11 FCRLB PUS7 CRIPT TMEM154 CCDC86 EPHX2 ERBB4 TRIM41 ZNF35 NLRP8 RORC
LOC646903 HINT3 KLRB1 CHIC2 CRLF3 TGFB1I1 CIMAP1D APOD DONSON MAP9 DPYSL2 C17orf67 NPHP1 IFIT1 CLDN17 EMX1 FSCN1 ASPM ISLR2 IRAK1BP1 TMEM268 CCDC146 PROCR BTBD3 PSPN
CCDC24 RAMP3 ZBTB9 SVOPL BDKRB2 CNR2 AMD1 LPIN1 OXCT1 DAP GYS1 IFT54 GCNA RPS6KA3 GRB7 LIN7A TXNIP RNF121 NEK3 CAPG AUH MTMR11 GABRP ZNF530 PMS2P5
TMOD2 SCG5 ALG10 RAB39B KIF21A PM20D2 SPTA1 STEAP3 RXRG ERMP1 CCNG2 PALS2 FLRT3 UTP14A PUS1 TEX14 B4GALT5 CDR2L NRN1 SLK ORM1 EML1 FUT1 EPHA4 ZNF738
ARMC5 GEMIN5 KLHL24 KLHL7 REEP4 COL7A1 HSPE1 CCDC78 ELP2 YPEL5 CCNJ CAV1 TTC7B MIPEP SEC24D HOMER1 FXYD7 H3C1 TASP1 ANP32E VAMP5 APP CER1 MMP16 PSENEN
ST3GAL5 TNFRSF13C PIK3R6 FOXE3 CEP55 RIOK1 SERINC3 MAD2L2 POLR1G SEMA3C MAP7D1 RRAGB DLGAP5 SPMIP3 EPB41L1 NFE2 WASF3 KCNC2 ZNF512B CDKN1A DHX33 GKN2 NAA50 ASAP2 PSAP
PPM1E CELSR3 BTAF1 PLPP3 MAP4K3 TTC8 CSN3 KSR2 CDCA7L ID2 RPPH1 PITX1 PSMG1 MUCL1 TMT1B ATP2A3 IL10RA CNNM3 LAMC1 KCNK16 C9orf78 SOD2 PRDX5 ANKRD46 UAP1L1
TLE2 UROC1 CPE CAPN9 OSCP1 GNPNAT1 HTN1 PRKCD KCNE4 PRKRA H4C5 PKIA QSER1 AMPD1 GLMN CDRT15 FGF12 PGM1 ARL13B HSPH1 NES SIL1 MOCS2 MYO5A GLT1D1
GLUL BSG SLAIN1 SLC37A3 MCM6 ARPC4 UGT2B15 DHRS7C FABP5 S100A16 ARL6 POLQ ABCD1 SERPINI1 MTMR2 PALM3 PROM1 CLGN METTL8 EIF5A EIF5B KAAG1 PKIB RNF149 SON
PLA1A AKR1C3 SRSF8 KIF18A PLPP1 PGBD1 FBXL9P EVPL CPNE2 NAA11 TRPC2 PHF11 CPOX NDRG3 NALF2 DMKN CACNG6 CTXN1 CSGALNACT1 NUS1 EIF4EBP1 ANXA6 SLC25A43 LRRC10B SNHG10
MYL9 KCNJ8 FAM107B ZNF155 NDUFAF4 GRM2 UTP23 GAR1 HBQ1 LRIG3 ARL6IP5 SENP1 SAMD12 UPK1B DYNLRB2 PCDHB9 VPS37A MYO5C WFDC6 ZNF718 DPEP2 IFTAP AFAP1 RLN2 EGR2
MYO16 CALR TGIF2 SPR GNPDA1 UTP18 SNX8 FAAH2 ARL4C B9D1 ITGA2 TSPYL5 RNF112 RNASE3 SCIN VIT KIF3A LYSMD2 NANP NDST3 SEC23A LIN52 CCNYL1 WDR82 GNAZ
BEX2 ARMCX2 CD177 BMS1 SPRR1A TROAP GPR143 GDAP1 KCNH8 GUCY1A2 NEURL4 ADISSP GCLM KDM1B CLC MAGEE1 SEMA5A KIFC1 ERGIC1 CSDC2 RPS6KC1 KRT20 PGGT1B FBLN7 SH3BGRL2
